Gene set: Perturb_3925_KD_VPS37C_SRP266781
Species: Homo sapiens
Database: Harmonizome dataset PerturbAtlas Signatures of Differentially Expressed Genes for Gene Perturbations
Description: KD perturbation targeting VPS37C in colorectal cancer cell DLD-1 cell line (Study accession: SRP266781) (PerturbAtlas)
Set type: gene perturbation
Association: gene-gene perturbation associations by differential expression of gene A following perturbation of gene B
Measurement: gene expression by RNA-seq

Increased expression (11):
- SERPINB5 (serpin family B member 5)
- PRR9 (proline rich 9)
- HMGA2 (high mobility group AT-hook 2)
- WDR1 (WD repeat domain 1)
- PPP2R1B (protein phosphatase 2 scaffold subunit Abeta)
- INSIG1 (insulin induced gene 1)
- CREBZF (CREB/ATF bZIP transcription factor)
- TIMP3 (TIMP metallopeptidase inhibitor 3)
- GLUL (glutamate-ammonia ligase)
- NSMF (NMDA receptor synaptonuclear signaling and neuronal migration factor)
- RCC2 (regulator of chromosome condensation 2)

Decreased expression (20):
VPS37C, RRM2, IGSF3, TCAF1, AAGAB, ZDHHC9, NRARP, ARL6IP6, CLCC1, EPDR1, SMARCD2, TUFT1, USP22, RWDD2B, UBE2Z, FBXW7, OSBPL1A, SNRPD1, FXR1, RAD9A
